Gene set: LJP008 HCC515 24H-dasatinib-0.04
Species: Homo sapiens
Database: Enrichr library LINCS L1000 Chem Pert
Set type: genes differentially expressed after treatment with a drug or compound
Resource: https://clue.io/

Up-regulated or higher (65):
- ACAA1 (acetyl-CoA acyltransferase 1)
- ADRB2 (adrenoceptor beta 2)
- AGR2 (anterior gradient 2, protein disulphide isomerase family member)
- AKR1B10 (aldo-keto reductase family 1 member B10)
- AKR1C1 (aldo-keto reductase family 1 member C1)
- AKR1C2 (aldo-keto reductase family 1 member C2)
- AKR1C3 (aldo-keto reductase family 1 member C3)
- AKR7A2 (aldo-keto reductase family 7 member A2)
- AKR7A3 (aldo-keto reductase family 7 member A3)
- ALDH3A1 (aldehyde dehydrogenase 3 family member A1)
- ARHGEF12 (Rho guanine nucleotide exchange factor 12)
- ATP2B1 (ATPase plasma membrane Ca2+ transporting 1)
- CALR (calreticulin)
- CAPN1 (calpain 1)
- CDK19 (cyclin dependent kinase 19)
- CFB (complement factor B)
- CHI3L1 (chitinase 3 like 1)
- COL9A2 (collagen type IX alpha 2 chain)
- CPS1 (carbamoyl-phosphate synthase 1)
- CPT1A (carnitine palmitoyltransferase 1A)
- CRAT (carnitine O-acetyltransferase)
- CTSD (cathepsin D)
- DEPTOR (DEP domain containing MTOR interacting protein)
- DHCR24 (24-dehydrocholesterol reductase)
- DNAJC12 (DnaJ heat shock protein family (Hsp40) member C12)
- DPP4 (dipeptidyl peptidase 4)
- ENAH (ENAH actin regulator)
- EPHX1 (epoxide hydrolase 1)
- FASN (fatty acid synthase)
- FBN2 (fibrillin 2)
- GPX4 (glutathione peroxidase 4)
- HMGN3 (high mobility group nucleosomal binding domain 3)
- HMOX1 (heme oxygenase 1)
- HSPD1 (heat shock protein family D (Hsp60) member 1)
- KDM3A (lysine demethylase 3A)
- KRT19 (keratin 19)
- KRT7 (keratin 7)
- LCN2 (lipocalin 2)
- MAN1A1 (mannosidase alpha class 1A member 1)
- MAP7 (microtubule associated protein 7)
- MAPT (microtubule associated protein tau)
- MUC1 (mucin 1, cell surface associated)
- MUC16 (mucin 16, cell surface associated)
- MYLK (myosin light chain kinase)
- MYO6 (myosin VI)
- NEAT1 (nuclear paraspeckle assembly transcript 1)
- NUPR1 (nuclear protein 1, transcriptional regulator)
- PAPSS2 (3'-phosphoadenosine 5'-phosphosulfate synthase 2)
- PBX1 (PBX homeobox 1)
- PKM (pyruvate kinase M1/2)
- PLCB3 (phospholipase C beta 3)
- RAB40B (RAB40B, member RAS oncogene family)
- SCNN1A (sodium channel epithelial 1 subunit alpha)
- SELENOP (selenoprotein P)
- SLC1A1 (solute carrier family 1 member 1)
- SPP1 (secreted phosphoprotein 1)
- TFAP2B (transcription factor AP-2 beta)
- TOB1 (transducer of ERBB2, 1)
- TOX (thymocyte selection associated high mobility group box)
- TRIM16 (tripartite motif containing 16)
- UGDH (UDP-glucose 6-dehydrogenase)
- VAT1 (vesicle amine transport 1)
- WASF1 (WASP family member 1)
- XBP1 (X-box binding protein 1)
- XIST (X inactive specific transcript)

Down-regulated or lower (58):
ALDH1A2, BTG3, CAVIN3, CCL2, CCN2, CD200, CDC42, CHIC2, CHST2, COL4A2, CSNK1A1, CTNNAL1, CXCL11, DDX3Y, EFEMP1, ENC1, EPHA2, EZH2, F2RL1, FABP7, FGL2, FOSL1, GALC, GBP1, HBEGF,
HES1, HLA-DQB1, HOPX, HPRT1, IFI44, IFI44L, IFI6, IGFBP5, IGFBP7, IGKV1-5, ITGA6, MAFF, ME2, MICAL2, NFE2L3, NPTX2, PLAT, PLAUR, POLG2, PRSS3, PSRC1, PTGER4, RGS10, RPS4Y1, SLC43A3,
SMURF2, SPINK2, SPOCK1, STAT1, TAGLN, TMEM123, TPM1, TRBC1
